Organism: Homo sapiens
Source: Harmonizome dataset CM4AI KOLF21J CRISPRi Gene Perturbation Atlas
Set type: gene perturbation
Association: gene-gene perturbation associations by differential expression of gene A following perturbation of gene B
Measurement: gene expression by RNA-seq

Increased expression (239):
SLC46A3, LBP, FBXO8, SLC23A1, TRIM77, RAPSN, ABCG4, BHLHE40, OR13C4, PRODH, C1orf141, KCNJ2, WT1, DUSP10, CELF3, CD200R1L, SCGB3A1, CD163L1, OR2A42, KLRD1, SERPINE1, PGBDF, PCDHGB3, C8orf48, GLIS1,
PHYHIPL, STAP1, LHX1, CNTN2, FGF4, RNASE1, VENTX, ADAMTS12, AMIGO3, MS4A12, NRG2, ZNF804B, CFAP54, RTP1, MAGED4, GMNC, NPIPA7, GNRHR, IL2RB, PRDM16, CLEC14A, CHRNB3, LOC105378220, SPON2, SLC25A28,
AGA-DT, RIPK4, MUSTN1, TMPRSS6, KLB, TRIM38, STAC3, CFAP52, ASIC4, RBM46, SCART1, CAPN9, C2orf72, ELFN2, LINC02762, REELD1, C1orf202, TMEM269, JHY, TEKTIP1, H2BC21, LRRC51, GGTA1, ODAD1, DLC1,
S100G, TNFRSF17, IRF6, STAR, PCDHA6, TBX20, P2RY8, KLHL34, AGTR1, SLC6A1, GPR52, SP140, CBLN3, TMEM236, GJD2, CCDC121, C1QL3, C1QL1, ESR1, SLC9A2, GZMM, IAPP, AWAT1, CYP3A7, SLC26A7,
GALNT9, PCDHGB5, SMR3B, PATL2, C2CD4B, RUMY3, HLA-DMB, PPP1R14C, AOC2, IL24, PDZRN4, HSD17B8, CD248, PCDHGB2, TTC29, CNTF, EDN1, AQP6, RNASE11, CAMK2B, TMEM61, INHA, SIAH3, PCDHA13, PRPH,
OR4D1, CTRB1, ESPNL, CCNI2, PFN4, SPATA12, MYLK3, LGALS12, IGSF10, CDH17, B4GALNT1, TRAPPC9, ADCY4, SLCO2B1, ITGB2, COL9A2, EPHA5, STRIT1, ZNF750, SCNN1D, NOTCH4, COL28A1, CIDEA, AZIN2, SLC28A1,
DGAT2, GCM1, LCP2, CACNA2D4, CERCAM, ADGRF5, SCN3B, TMIGD2, AGBL1, TMPRSS12, FNDC8, GSDMA, KCNK13, ANGPTL7, DMRTB1, NTNG2, ADAM29, ADAM20, PADI2, RASSF10, FZD9, SMYD1, TMEM150B, KRT13, HTR2B,
PHOSPHO2, AURKC, SPRN, ZMYND12, STAB1, SYT5, DNAJC28, EIF2B5, POLR3E, SPG21, FKBP2, ZNF239, C1QTNF6, SMPD2, JAKMIP3, DAAM2, ATP2B2, CCDC30, GPN1, CEP63, GALNT18, AKAP8, ZNG1A, MCF2L, STAB2,
NEMP1, ZNF69, NALCN, DEUP1, EGFL7, BBS9, PDXK, RFFL, MRPL11, SLC1A2, ATP9B, PPP1R35, SS18L2, SWT1, PMAIP1, CELSR2, SLC23A2, CDK9, RHOXF1, CHD9NB, PTPRM, RSPO2, SMIM13, SEC62, ZDHHC8,
SNX19, TMUB2, ACAD8, WDR3, LAMA5, NGRN, TSPAN4, CLN8, PHF12, SAMD12, PLEKHO2, ADAMTS1, EIF3I, CRACR2B

Decreased expression (125):
- EFNA1 (ephrin A1)
- TLR3 (toll like receptor 3)
- CRYGN (crystallin gamma N)
- EFEMP2 (EGF-like fibulin extracellular matrix protein 2)
- ARHGEF38 (Rho guanine nucleotide exchange factor 38)
- C1QTNF7 (C1q and TNF related 7)
- SLC12A1 (solute carrier family 12 member 1)
- ALKBH6 (alkB homolog 6, nucleotide demethylase)
- CYP2J2 (cytochrome P450 family 2 subfamily J member 2)
- KCTD11 (potassium channel tetramerization domain containing 11)
- MT1X (metallothionein 1X)
- C5 (complement C5)
- PNPLA7 (patatin like domain 7, lysophospholipase)
- ZNF823 (zinc finger protein 823)
- ZNF671 (zinc finger protein 671)
- GALT (galactose-1-phosphate uridylyltransferase)
- HAP1 (huntingtin associated protein 1)
- HLA-DRA (major histocompatibility complex, class II, DR alpha)
- GABRA1 (gamma-aminobutyric acid type A receptor subunit alpha1)
- CPT1B (carnitine palmitoyltransferase 1B)
- DIRAS1 (DIRAS family GTPase 1)
- PCDHB3 (protocadherin beta 3)
- GNRH1 (gonadotropin releasing hormone 1)
- PTGES (prostaglandin E synthase)
- CD1D (CD1d molecule)
- PROKR2 (prokineticin receptor 2)
- CRYAB (crystallin alpha B)
- MAMSTR (MEF2 activating motif and SAP domain containing transcriptional regulator)
- SRSF9 (serine and arginine rich splicing factor 9)
- ZNF597 (zinc finger protein 597)
- PTPRB (protein tyrosine phosphatase receptor type B)
- ELL3 (elongation factor for RNA polymerase II 3)
- BEST1 (bestrophin 1)
- CHST1 (carbohydrate sulfotransferase 1)
- MAT1A (methionine adenosyltransferase 1A)
- C17orf107 (chromosome 17 open reading frame 107)
- RBM20 (RNA binding motif protein 20)
- CALHM6 (calcium homeostasis modulator family member 6)
- SPAAR (small regulatory polypeptide of amino acid response)
- STRA6 (signaling receptor and transporter of retinol STRA6)
- HNMT (histamine N-methyltransferase)
- CTSF (cathepsin F)
- CTSB (cathepsin B)
- RGS6 (regulator of G protein signaling 6)
- PCSK2 (proprotein convertase subtilisin/kexin type 2)
- H2BC8 (H2B clustered histone 8)
- CHST4 (carbohydrate sulfotransferase 4)
- PLEKHF1 (pleckstrin homology and FYVE domain containing 1)
- WBP2 (WW domain binding protein 2)
- ZNF688 (zinc finger protein 688)
- PUS10 (pseudouridine synthase 10)
- TMOD1 (tropomodulin 1)
- DYDC2 (DPY30 domain containing 2)
- NLRC5 (NLR family CARD domain containing 5)
- LETM2 (leucine zipper and EF-hand containing transmembrane protein 2)
- ABHD12B (abhydrolase domain containing 12B)
- NFKB2 (nuclear factor kappa B subunit 2)
- SLC52A3 (solute carrier family 52 member 3)
- PLPPR4 (phospholipid phosphatase related 4)
- RIPPLY3 (ripply transcriptional repressor 3)
- H3C6 (H3 clustered histone 6)
- ARSD (arylsulfatase D)
- COX7A2L (cytochrome c oxidase subunit 7A2 like)
- FAM174A (family with sequence similarity 174 member A)
- FBXL3 (F-box and leucine rich repeat protein 3)
- CDH23 (cadherin related 23)
- UBOX5 (U-box domain containing 5)
- CACNA2D1 (calcium voltage-gated channel auxiliary subunit alpha2delta 1)
- CCDC60 (coiled-coil domain containing 60)
- DUSP4 (dual specificity phosphatase 4)
- SPAG17 (sperm associated antigen 17)
- CFAP57 (cilia and flagella associated protein 57)
- KLHL25 (kelch like family member 25)
- ZNF22 (zinc finger protein 22)
- MMP14 (matrix metallopeptidase 14)
- SEL1L (SEL1L adaptor subunit of SYVN1 ubiquitin ligase)
- TRAF6 (TNF receptor associated factor 6)
- CSNK1G2 (casein kinase 1 gamma 2)
- TPRG1L (tumor protein p63 regulated 1 like)
- EIF3A (eukaryotic translation initiation factor 3 subunit A)
- LRRC8B (leucine rich repeat containing 8 VRAC subunit B)
- TOR2A (torsin family 2 member A)
- CDKL2 (cyclin dependent kinase like 2)
- XPO7 (exportin 7)
- PTCD2 (pentatricopeptide repeat domain 2)
- SDHC (succinate dehydrogenase complex subunit C)
- PHOSPHO2-KLHL23 (PHOSPHO2-KLHL23 readthrough)
- TMEM41B (transmembrane protein 41B)
- CRYBG3 (crystallin beta-gamma domain containing 3)
- HS3ST4 (heparan sulfate-glucosamine 3-sulfotransferase 4)
- UBE2V2 (ubiquitin conjugating enzyme E2 V2)
- SNUPN (snurportin 1)
- CRACD (capping protein inhibiting regulator of actin dynamics)
- LGALSL (galectin like)
- RBM25 (RNA binding motif protein 25)
- GSDMD (gasdermin D)
- ZNF660 (zinc finger protein 660)
- QRICH1 (glutamine rich 1)
- ADGRG2 (adhesion G protein-coupled receptor G2)
- SFT2D2 (SFT2 domain containing 2)
- FAM53C (family with sequence similarity 53 member C)
- CCR5AS (CCR5 antisense RNA)
- SLC13A4 (solute carrier family 13 member 4)
- ZNF692 (zinc finger protein 692)
- MINDY4 (MINDY lysine 48 deubiquitinase 4)
- TSPAN9 (tetraspanin 9)
- GLB1L3 (galactosidase beta 1 like 3)
- MGA (MAX dimerization protein MGA)
- GADD45GIP1 (GADD45G interacting protein 1)
- FNBP1 (formin binding protein 1)
- IKZF2 (IKAROS family zinc finger 2)
- SDHA (succinate dehydrogenase complex flavoprotein subunit A)
- ROR2 (ROR family WNT receptor 2)
- MVK (mevalonate kinase)
- UGP2 (UDP-glucose pyrophosphorylase 2)
- ROBO1 (roundabout guidance receptor 1)
- EIF2B2 (eukaryotic translation initiation factor 2B subunit beta)
- ZNF875 (zinc finger protein 875)
- TRAF5 (TNF receptor associated factor 5)
- LSM7 (LSM7 homolog, U6 small nuclear RNA and mRNA degradation associated)
- MTHFS (methenyltetrahydrofolate synthetase)
- ATXN7L1 (ataxin 7 like 1)
- DENND6A (DENN domain containing 6A)
- PIEZO2 (piezo type mechanosensitive ion channel component 2)
- ANKRD54 (ankyrin repeat domain 54)

Set: UPF3A
UPF3 regulator of nonsense transcripts homolog A (yeast). This gene encodes a protein that is part of a post-splicing multiprotein complex involved in both mRNA nuclear export and mRNA surveillance. The encoded protein is one of two functional homologs to yeast Upf3p. mRNA surveillance detects exported mRNAs with truncated open reading frames and initiates nonsense-mediated mRNA decay (NMD). When translation ends upstream from the last exon-exon junction, this triggers NMD to degrade mRNAs containing premature stop codons. This protein binds to the mRNA and remains bound after nuclear export, acting as a nucleocytoplasmic shuttling protein. It forms with Y14 a complex that binds specifically 20 nt upstream of exon-exon junctions. This gene is located on the long arm of chromosome 13. Two splice variants encoding different isoforms have been found for this gene. [provided by RefSeq, Jul 2008] (NCBI Entrez Gene Database, 65110)
